Organism: Homo sapiens
Source: Enrichr library LINCS L1000 Chem Pert
Set type: genes differentially expressed after treatment with a drug or compound
Resource: https://clue.io/

Up-regulated or higher (191):
CEACAM6, PRAF2, PLEKHA5, OLFM4, BTG2, SSPN, HMGN3, GSTA4, UXT, CRISP3, FMO2, IRF9, AHNAK2, MAN1A1, NEU1, BEX1, MAF, RNASE1, CYFIP2, CYBA, ARMCX6, SCD, CP, PDZK1IP1, ST6GALNAC2,
GPM6B, ABLIM1, RABAC1, MAGED1, PYGL, SLC6A8, PROM1, EHD3, GSTP1, VWA5A, JUN, SOX2, CDKN1C, CCDC92, NPEPL1, NPTX2, LXN, MEF2C, NIPSNAP1, RARRES2, LRRC17, RPS4Y1, TMOD1, POLD4, COL21A1,
SCAND1, PLAGL1, TRIM22, SEMA5A, BBLN, GATM, TAGLN, KAZN, PBXIP1, UCHL1, ZSCAN31, H1-2, LTBP1, PIGP, GPC4, ALDH6A1, SELENBP1, TP53, NDRG2, NHERF1, CCND2, GJA1, C1RL, RNASE4, ATF3,
BBOX1, LAGE3, MYO6, NPC2, BTBD3, STON1, RETREG1, MET, SCNN1A, CLCN3, SERPINB9, LRP10, CLU, CMC4, PLSCR3, PTN, DAB2, TPD52L1, MTMR11, ME2, VAT1, MSRB2, TST, CDKN1B, DBI,
MAPT, RNASET2, FADS1, SPATA20, CRYAB, SERPINA5, SOX4, ATP10B, CAMLG, SULT1A1, PHYH, FOXO4, H2BC12, BEX4, IFITM1, TCTA, REEP1, RARRES1, ERBB3, NRCAM, ADIRF, SUCLG2, CDH11, RGS1, GAS1,
DCN, SLC67A1, GSN, NOTCH1, IDS, WDR13, LCN2, CLIP3, H2BC5, TDRD7, ATP1A2, MYLK, H2BC12L, FEZ1, GPM6A, OLFM1, ORAI3, GPRC5B, ANXA4, ITPRID2, DECR1, MEIS1, PLP1, FDXR, GSTA1,
ALDH3B1, IFI44L, FGFR3, SPAG4, DKK3, S100A4, YPEL5, CEACAM5, OSBPL9, OLFML2A, MARCKSL1, NUPR1, PSME1, COL1A1, MVP, AMZ2, TNS1, PTGS1, EFNA1, MXI1, CCNG2, SELENOP, TMEM135, TNS3, MATN2,
TSPYL4, QPRT, MAGED2, NSG1, ATP1B1, ID4, IGFBP5, KCNQ1, HCFC1R1, MAN2B1, ISG15, H2AC6, ADD3, HEPH, SH3BGRL, ERBB2

Down-regulated or lower (114):
- ACSL3 (acyl-CoA synthetase long chain family member 3)
- ALDH1A3 (aldehyde dehydrogenase 1 family member A3)
- APOBEC3B (apolipoprotein B mRNA editing enzyme catalytic subunit 3B)
- ARHGDIA (Rho GDP dissociation inhibitor alpha)
- ATAD2 (ATPase family AAA domain containing 2)
- BAG3 (BAG cochaperone 3)
- BZW1 (basic leucine zipper and W2 domains 1)
- CCDC86 (coiled-coil domain containing 86)
- CCL5 (C-C motif chemokine ligand 5)
- CCNA2 (cyclin A2)
- CCND1 (cyclin D1)
- CCNE2 (cyclin E2)
- CD24 (CD24 molecule)
- CD36 (CD36 molecule (CD36 blood group))
- CDC25A (cell division cycle 25A)
- CDC6 (cell division cycle 6)
- CDCA4 (cell division cycle associated 4)
- CEMIP2 (cell migration inducing hyaluronidase 2)
- CST7 (cystatin F)
- CXCL1 (C-X-C motif chemokine ligand 1)
- CXCL9 (C-X-C motif chemokine ligand 9)
- CYP1B1 (cytochrome P450 family 1 subfamily B member 1)
- CYTL1 (cytokine like 1)
- DEK (DEK proto-oncogene)
- DKK1 (dickkopf Wnt signaling pathway inhibitor 1)
- DSCC1 (DNA replication and sister chromatid cohesion 1)
- DSP (desmoplakin)
- DTL (denticleless E3 ubiquitin protein ligase adapter)
- DUSP2 (dual specificity phosphatase 2)
- DUSP4 (dual specificity phosphatase 4)
- DUSP5 (dual specificity phosphatase 5)
- DUSP6 (dual specificity phosphatase 6)
- ECT2 (epithelial cell transforming 2)
- EIF4EBP1 (eukaryotic translation initiation factor 4E binding protein 1)
- ENC1 (ectodermal-neural cortex 1)
- ENO1 (enolase 1)
- EREG (epiregulin)
- FABP5 (fatty acid binding protein 5)
- FAP (fibroblast activation protein alpha)
- FCN1 (ficolin 1)
- FEN1 (flap structure-specific endonuclease 1)
- FGL2 (fibrinogen like 2)
- FKBP11 (FKBP prolyl isomerase 11)
- FN1 (fibronectin 1)
- FOSL1 (FOS like 1, AP-1 transcription factor subunit)
- FZD10 (frizzled class receptor 10)
- GINS2 (GINS complex subunit 2)
- GRWD1 (glutamate rich WD repeat containing 1)
- GTPBP4 (GTP binding protein 4)
- GZMA (granzyme A)
- GZMK (granzyme K)
- HACD3 (3-hydroxyacyl-CoA dehydratase 3)
- HBEGF (heparin binding EGF like growth factor)
- HJURP (Holliday junction recognition protein)
- HMGA2 (high mobility group AT-hook 2)
- HSPA8 (heat shock protein family A (Hsp70) member 8)
- HSPH1 (heat shock protein family H (Hsp110) member 1)
- IER3 (immediate early response 3)
- IFRD2 (interferon related developmental regulator 2)
- IGHD (immunoglobulin heavy constant delta)
- IGHM (immunoglobulin heavy constant mu)
- IGKC (immunoglobulin kappa constant)
- IGL (immunoglobulin lambda locus)
- INHBA (inhibin subunit beta A)
- IPO7 (importin 7)
- ITGB5 (integrin subunit beta 5)
- KRT18 (keratin 18)
- KRT7 (keratin 7)
- MAFF (MAF bZIP transcription factor F)
- MCM10 (minichromosome maintenance 10 replication initiation factor)
- MCTP1 (multiple C2 and transmembrane domain containing 1)
- MELK (maternal embryonic leucine zipper kinase)
- MTHFD2 (methylenetetrahydrofolate dehydrogenase (NADP+ dependent) 2, methenyltetrahydrofolate cyclohydrolase)
- MYO1B (myosin IB)
- NKX3-1 (NK3 homeobox 1)
- NOLC1 (nucleolar and coiled-body phosphoprotein 1)
- NT5E (5'-nucleotidase ecto)
- PAX5 (paired box 5)
- PHLDA1 (pleckstrin homology like domain family A member 1)
- PHLDA2 (pleckstrin homology like domain family A member 2)
- PLAUR (plasminogen activator, urokinase receptor)
- POLE2 (DNA polymerase epsilon 2, accessory subunit)
- POLR1G (RNA polymerase I subunit G)
- PON3 (paraoxonase 3)
- RFC2 (replication factor C subunit 2)
- RRM2 (ribonucleotide reductase regulatory subunit M2)
- RRP1B (ribosomal RNA processing 1B)
- RRS1 (regulator of ribosome synthesis 1)
- RTN1 (reticulon 1)
- SDC2 (syndecan 2)
- SLC16A3 (solute carrier family 16 member 3)
- SLC20A1 (solute carrier family 20 member 1)
- SLC5A6 (solute carrier family 5 member 6)
- SOWAHC (sosondowah ankyrin repeat domain family member C)
- SPRY1 (sprouty RTK signaling antagonist 1)
- SPRY2 (sprouty RTK signaling antagonist 2)
- SPRY4 (sprouty RTK signaling antagonist 4)
- STX1A (syntaxin 1A)
- TFAP2B (transcription factor AP-2 beta)
- TFRC (transferrin receptor)
- TLR4 (toll like receptor 4)
- TMPO (thymopoietin)
- TNFRSF11B (TNF receptor superfamily member 11b)
- TNFRSF12A (TNF receptor superfamily member 12A)
- TRAC (T cell receptor alpha constant)
- TRD (T cell receptor delta locus)
- TRIP13 (thyroid hormone receptor interactor 13)
- TYMS (thymidylate synthetase)
- UBE2C (ubiquitin conjugating enzyme E2 C)
- UPP1 (uridine phosphorylase 1)
- VDAC1 (voltage dependent anion channel 1)
- WDR3 (WD repeat domain 3)
- WSB2 (WD repeat and SOCS box containing 2)
- YRDC (yrdC N6-threonylcarbamoyltransferase domain containing)

Gene set: LJP008 A375 24H-PD-0325901-1.11
